Organism: Homo sapiens
Source: CM4AI KOLF21J CRISPRi Gene Perturbation Atlas, Harmonizome

Up-regulated genes (239):
AADACL3, ABHD1, ABHD14A, ACAN, ACP3, ADAD2, ADGRA3, ADIRF, ADPRH, AIPL1, AKAP14, AKR7L, ALAS2, ARHGDIA, ARMH2, ARRB2, ART4, ASB9, ATOX1, ATP6V0A4, ATPSCKMT, BAHCC1, BMP8B, BNIP3L, BTLA,
C11orf86, C19orf67, C1orf105, C4orf50, C7orf57, CABP4, CARD14, CARD6, CBARP, CBLN3, CCL24, CCR9, CD6, CDK16, CDKN2B, CERKL, CHAD, CHPF2, CHRNA10, CIMAP1C, CIMIP5, CLEC6A, CLIC2, CLIC5, CLIP1,
CLPSL1, CMPK2, CNTN6, COBLL1, COMMD2, CRYGB, CRYGN, CTNNA2, CYS1, DAND5, DAPL1, DDX53, DGCR6, DIO1, DLK2, DNAAF6, DQX1, DRC3, DST, EPHX4, ERFL, ESPNL, FAM209B, FAM228A, FAM229A,
FAM86B2, FCGR3B, FCRLB, FSBP, FTCDNL1, GAD2, GADD45A, GAGE2A, GAS1, GGTA1, GJA5, GJB3, GLT6D1, GNRH2, GPR68, GPRC5A, GRIA2, GTF2IRD2B, GTSF1, H2AC7, HLA-DOB, HLA-DQB2, HPR, HSPB6, IGFL2,
IGFL3, IL12A, IL6, INSL3, IP6K1, KIF19, KISS1R, KLHL34, KRTCAP2, LAPTM5, LARP1, LDB3, LDHD, LMNTD1, LPAR5, LRRC24, LRRD1, MAGEB17, MAGOHB, MARS1, MFAP5, MGARP, MMP10, MRE11, MRPS11,
MS4A4E, MYO18B, NASP, NMBR, NME5, NME8, NMUR1, NOTCH2NLR, NOX3, NPSR1, NRIP2, NUDT1, ODAD4, OR10AG1, OR2A14, OR2AJ1, OR2T8, P2RY8, PABPC1L2A, PADI3, PASD1, PAX5, PAX6, PCDHB10, PCDHB4,
PCED1A, PEBP1, PGAM4, PHB1, PLCH2, PLD5, PODN, POLR3F, POMP, PPP2R5E, PRR20G, PRR4, PTRH2, PVRIG, RARB, RGS4, RIIAD1, RLIG1, RLN1, RNF186, RPL30, RPS12, RPS29, RUMY1, RUNDC3B,
SACK1A, SCGB1A1, SELENOV, SERINC5, SERPINA12, SERPINA5, SIM2, SIX6, SKA2, SLC11A1, SLC16A13, SLC22A13, SLC5A1, SLC9A3, SLC9C2, SMC6, SPACA9, SPATA31E1, SPDYE5, SPMIP9, SPRING1, STAP1, STOML3, SULT1C4, SYCE3,
TBX10, TBXT, TLR5, TMEM132D, TMEM176B, TMEM179, TMEM254, TMEM40, TMEM61, TMIGD2, TMIGD3, TMPRSS11E, TMPRSS6, TP73, TPPP, TPTE2, TRAM1L1, TRARG1, UBQLNL, UPK1B, VIT, VWA3B, VWA8, WFDC13, WFDC6,
WNT3A, WSCD2, XIRP2, XPNPEP3, ZNF285, ZNF366, ZNF534, ZNF540, ZNF548, ZNF586, ZNF587B, ZNF624, ZNF688, ZNF703

Silenced gene: PAQR6
